# BC-22-OI74_10uM

Organism: Homo sapiens
Source: Harmonizome dataset NIBR DRUG-seq U2OS MoA Box Gene Expression Profiles
Set type: drug perturbation
Association: gene-drug perturbation associations by differential expression of gene following drug perturbation
Measurement: gene expression by RNA-seq

Dose=10uM, HhAntag, Hedgehog Signaling Inhibitors targeting SHH, SMO, IHH, DHH (Novartis, 9911630)

Increased expression (27):
- RPL18 (ribosomal protein L18)
- GAPDH (glyceraldehyde-3-phosphate dehydrogenase)
- RPL36 (ribosomal protein L36)
- RPL41 (ribosomal protein L41)
- RPS27 (ribosomal protein S27)
- MRPL40 (mitochondrial ribosomal protein L40)
- CST3 (cystatin C)
- ZNHIT1 (zinc finger HIT-type containing 1)
- UBB (ubiquitin B)
- C19orf33 (chromosome 19 open reading frame 33)
- RPL37 (ribosomal protein L37)
- EIF4EBP1 (eukaryotic translation initiation factor 4E binding protein 1)
- ELOB (elongin B)
- COX8A (cytochrome c oxidase subunit 8A)
- RPS3 (ribosomal protein S3)
- RPS26 (ribosomal protein S26)
- RPLP1 (ribosomal protein lateral stalk subunit P1)
- MT2A (metallothionein 2A)
- MT1E (metallothionein 1E)
- RPL37A (ribosomal protein L37a)
- LOC112694756 (uncharaterized LOC112694756)
- PPDPF (pancreatic progenitor cell differentiation and proliferation factor)
- TIMP1 (TIMP metallopeptidase inhibitor 1)
- SNRPB (small nuclear ribonucleoprotein polypeptides B and B1)
- RPL35 (ribosomal protein L35)
- RPL18A (ribosomal protein L18a)
- FES (FES proto-oncogene, tyrosine kinase)

Decreased expression (6):
- LRRC37B (leucine rich repeat containing 37B)
- NFKBIA (NFKB inhibitor alpha)
- RBPJ (recombination signal binding protein for immunoglobulin kappa J region)
- ID3 (inhibitor of DNA binding 3)
- WTAP (WT1 associated protein)
- SPG21 (SPG21 abhydrolase domain containing, maspardin)

Link: https://pubchem.ncbi.nlm.nih.gov/compound/9911630
